# LJP006 SKBR3 3H-saracatinib-10

Organism: Homo sapiens
Source: Enrichr library LINCS L1000 Chem Pert
Set type: genes differentially expressed after treatment with a drug or compound
Resource: https://clue.io/

Up-regulated or higher (41):
ADAMTS1 APOBEC3B BCAT1 CAV2 CBLB CDKN1B CES1 CNPY3 CXCR4 ELOVL5 FGFR2 FXR1 GAD1 GGCT GJA1 GLUL GRB7 HMGA2 LAMP2 LSM5 MUC16 NIBAN1 PDE4B PRAME PSD3
PSPH PTGS2 PTPRD RGS1 RPS27L SAT1 SCGB2A2 SCYL3 SLC7A11 TES TFPI2 TSC22D3 TSPAN13 TYRP1 UCP2 XIST

Down-regulated or lower (42):
EIF1AY, RPS4Y1, TMEM176B, IGHM, TGFB1, CDCA4, LTF, HES1, DDX3Y, CLTB, STAT1, ARHGEF2, CD24, SERPINE1, IRF1, PDGFD, AEBP1, ID3, PLA2G2A, GATA2, NOP16, CEACAM1, GPX3, DUSP4, KDM5D,
HSD17B2, FHL2, IER3, HOPX, PRKD3, ID1, SERPINE2, CCL2, RGS2, IGFBP6, EIF5A, CAMK2N1, OLFM4, CKAP4, ZW10, BMP2, SFRP4
